Organism: Homo sapiens
Source: Enrichr library RNAseq Automatic GEO Signatures Human
Set type: genes differentially expressed between conditions of a GEO RNA-seq study

Up-regulated or higher (250):
CD163L1, MPEG1, TTC3P1, MRTFB, UACA, FLI1, AGBL5, PRIMPOL, ABAT, ARHGAP17, RP11-392E22.9, LRRC18, SLIT1, RP11-974F13.5, TRIM34, KLF3, HNMT, RP11-573D15.1, C5, KIZ, LRBA, ANKRD36BP1, IFT172, RNASE1, ZNF540,
BSCL2, SLFN11, POLD3, TMEM37, GPR34, CRTAP, RP11-903H12.5, SP140L, FGD3, ID3, RP11-15E1.6, TLR4, ASPN, BMS1P1, P2RY1, C16orf54, RPL26P9, ZNF965P, DENND4C, ALDH5A1, RP11-226E21.4, PDK4, ANKRD20A2P, RALGPS2, KLF4,
CALCOCO1, NEMP2, FYB1, LRP5, ITM2C, RNF125, CAPRIN2, CTSF, GIMAP7, ANGPTL1, CDK5RAP3, ANKRD20A4P, MIS18BP1, MBOAT1, ZNF441, CR848007.2, MS4A4E, ATP13A4, ADD3, TMEM144, ATOSA, SEC63P1, MROH6, MCUB, SECTM1,
RBL2, HRH2, IMPA2, GIMAP6, CACNA1C, AMOTL1, SYCP2, NPL, KIF20B, SLC25A48, DST, VSIR, RP11-272L13.4, ANKRD18B, B3GLCT, CCDC170, ZNF652, DPEP2, NXPH3, ZNF69, CD302, ZCCHC7, OSBPL1A, TDRKH, MAFB,
GPR162, PDK3, SMARCD3, RP11-298I3.5, COL9A3, BBS2, MTARC1, ACSM5, MAP3K5, COL4A4, P2RY11, CASP10, ZBTB20, FAM43A, RP11-848G14.5, ECHDC1, TMEM86A, ACACB, CTDSPL, MPP1, INSR, AGAP9, GXYLT1P5, DCT, CFH,
HRH1, TRERF1, FCER2, PLCD1, RP11-195B21.3, PLBD1, TAF4B, MS4A6A, SPICE1, A4GNT, CCL14, ZNF331, SLC43A1, SLC24A4, AC009022.1, CLEC3B, TP53INP1, B4GAT1, SLCO2B1, KLHL3, GAS7, FTOP1, TXLNGY, CLSTN2, MYZAP,
CELF6, RAP1AP, EEPD1, DBP, HACD4, MUC6, RNASET2, JMY, SELENOP, CARD14, RNF130, BIVM-ERCC5, BTN3A1, IGSF22, SAMD9, CFTR, APPL2, DNM1, HSF4, FAM117B, GXYLT1P4, CRACDL, JPH4, PCOLCE, SOWAHD,
MAML3, SETDB2, SMIM14, AIF1, ADORA3, PNPLA7, ZNF763, CRYL1, CCDC14, HYCC1, NOTCH2NLA, CHID1, SIRPB2, STAB1, SLC40A1, OAZ3, STARD13, GFRA2, HOXB4, LOC100421166, ITGB5, IFT74, DEPDC1B, FCGRT, TNRC6B,
WWP1, IGSF10, ATG4C, RFX7, PAN2, TPCN1, ADAM23, NUP210, HEXA, DISC1, SLAMF6, TRAM2, TEP1, AC069063.2, AP2A2, MAF, GCOM1, MTMR9LP, YPEL2, PCSK5, CR769776.3, BACE1, ANKRD20A3P, NFE2, CDCA7L,
C11orf65, ANKRD20A1, SPOP, ROR2, CYP4F29P, MYO7B, FRAT2, CENPC, RP11-327I22.3, MPPE1, ZNF345, TRANK1, PDCD4, TMIGD3, ACCS, RP11-146D12.6, SLC46A3, NMNAT3, SLC45A4, CENPE, CMKLR1, AMY2B, CYP4F25P, CRACR2B, CUX2

Down-regulated or lower (250):
KITLG, KPNA2, LDHA, MVD, MYL9, IL4I1, PLAUR, CSF1, MAPKAPK2, DUSP4, ECE1, ST3GAL2, FABP3, SEMA7A, PTPRK, SINHCAF, RELB, TUBA1A, HBEGF, MTHFD2, SLC7A1, FLT1, SRC, TNFRSF18, FASN,
DNAH3, MSANTD3-TMEFF1, MAFF, CSF2RA, PLXNA1, BTG3, SLC16A3, LONRF1, LGALS9, NOCT, IRGQ, IGSF3, LONP1, LINC03040, KCNN4, NFKBIA, MTTP, IL7R, STK17B, ZC3H12A, ID2, SDC4, CSTA, CD80, PPARG,
EDEM1, DAPP1, MBD2, CD83, CSRNP1, ZC3H12C, PHLDA1, CCL17, SLC2A1, DCUN1D3, MSANTD3, SLCO5A1, EPOP, LITAF, SLC52A2, HIVEP1, CD40, TNFAIP3, NID2, TRAF1, ACAT2, TNFSF15, VDAC1, HIVEP2, TUBB4B,
ETS1, GLIS3, CRIM1, CXCL8, ANKRD33B, REM2, MREG, FXYD2, TYMP, ELK1, ADAM19, IL1RN, TNIP2, FBN1, MARCKSL1, LAMP3, EIF5A, TAP1, ENTPD1, NINJ1, HSD11B1, COX17, GPC5, LY75, TNFRSF4,
NONOP2, FSCN1, DUSP2, DPYSL3, MYO1C, WARS1, REL, NR4A3, TBC1D13, NECTIN2, PHLDB1, PPIF, RAPGEF1, JPT1, TRIL, BIRC3, HDGF, SLC7A5, RP11-745O10.4, UGCG, SQLE, TUBB3, LCP1, PLXNC1, FDPS,
CFLAR, PLEK, THOP1, NES, GPR137B, RNF19A, TGFA, PXDC1, UPP1, ALCAM, JPT2, PTGER4, POGLUT1, ANXA3, PLK3, ROR1, SLC43A3, YRDC, SLC16A9, DOT1L, RGS1, TLCD3A, SLC1A2, INHBA, NFKB2,
STK4, SLAMF7, GBP1, BICDL1, MFSD2A, LRP8, ERRFI1, SCN5A, TBC1D4, FAM135B, PRMT1, GPR157, PLA1A, BTG1, CCL1, ZSWIM4, TXN, EHD1, TEKTIP1, ZNF620, TUBB, ACTB, PALM2AKAP2, SPRED2, SERPINB9,
METTL1, IRAK2, ENTPD7, HMGCS1, NFKB1, TUBG1, H2AC14, TP53BP2, AREG, MAP3K14, NIBAN1, PPP1R15A, TDRD7, SELENOS, BMAL2, CD58, C17orf58, CDK14, GFPT1, PTPRG, F3, CST7, BHLHE40, CCL4, TRIB1,
DNAI3, TLNRD1, STARD4, SNAP25, SLC41A2, ACOX3, FLT3, OSM, TNF, GADD45B, ZBTB38, MFSD12, SLC25A25, CASP7, TUBB2A, HYOU1, CCL4L2, AC010733.5, TNFSF18, C18orf54, PSME2, MOB3A, TOMM34, CYTIP, PPP1R15B,
PIM3, MCOLN2, C5orf15, ICAM1, TEX14, CXCL9, SPECC1L-ADORA2A, CDKN1A, MAN1A1, SCARF1, LHFPL2, ARL8B, ETV3, NFKBID, LHX2, GEM, STX11, CNN3, ACTG1, TMEM217, CYYR1, MACC1, BID, TUBA1C, PDCL3

Set: Bacterial Remodels Dendritic Wtrna-Seq GSE64182 1
Study: GSE64182
